Organism: Homo sapiens
Source: Enrichr library LINCS L1000 Chem Pert
Set type: genes differentially expressed after treatment with a drug or compound
Resource: https://clue.io/

Up-regulated or higher (33):
ABHD4, BPIFA1, CRIP1, CSNK2A2, DBN1, DPT, DUSP1, ERBB2, EYA2, FABP5, FAM13A, FBLN1, FBN2, FGFR1, FSTL1, GPC4, KCNJ2, KDM5A, LDHB, LPAR1, MARCKSL1, MDK, NREP, PLEKHA5, PRAME,
PRSS8, PTGS2, SCYL3, SLC35A3, SPINK5, TFPI2, TPI1, TXNIP

Down-regulated or lower (34):
- IFIT1 (interferon induced protein with tetratricopeptide repeats 1)
- HES1 (hes family bHLH transcription factor 1)
- ALCAM (activated leukocyte cell adhesion molecule)
- CRISP3 (cysteine rich secretory protein 3)
- MYC (MYC proto-oncogene, bHLH transcription factor)
- CDC25B (cell division cycle 25B)
- RAB31 (RAB31, member RAS oncogene family)
- PHLDA1 (pleckstrin homology like domain family A member 1)
- MICAL2 (microtubule associated monooxygenase, calponin and LIM domain containing 2)
- CEACAM6 (CEA cell adhesion molecule 6)
- REG3A (regenerating family member 3 alpha)
- CBR3 (carbonyl reductase 3)
- SPINK1 (serine peptidase inhibitor Kazal type 1)
- LGALS4 (galectin 4)
- S100P (S100 calcium binding protein P)
- STAB1 (stabilin 1)
- CCND1 (cyclin D1)
- JADE2 (jade family PHD finger 2)
- DEFA4 (defensin alpha 4)
- ISG15 (ISG15 ubiquitin like modifier)
- IGHM (immunoglobulin heavy constant mu)
- AMIGO2 (adhesion molecule with Ig like domain 2)
- CCL2 (C-C motif chemokine ligand 2)
- FAM30A (family with sequence similarity 30 member A)
- SNAP25 (synaptosome associated protein 25)
- PDXK (pyridoxal kinase)
- RBM34 (RNA binding motif protein 34)
- NRCAM (neuronal cell adhesion molecule)
- SRI (sorcin)
- LPIN1 (lipin 1)
- ADAM28 (ADAM metallopeptidase domain 28)
- LRRN3 (leucine rich repeat neuronal 3)
- LAPTM5 (lysosomal protein transmembrane 5)
- AZGP1 (alpha-2-glycoprotein 1, zinc-binding)

Set: LJP006 SKBR3 3H-lapatinib-0.37
